Pro-Survival Sphingosine-1-Phosphate Metabolically Limit GSE129489 1
Mus musculus, Enrichr library RNAseq Automatic GEO Signatures Mouse

Study: GSE129489
Set type: genes differentially expressed between conditions of a GEO RNA-seq study

Up-regulated or higher (250):
Naip6, Cpeb4, Gm42674, Wdr95, Rnf130, GM21833, Susd6, Smco3, Naip2, Tgfb1, Spp1, Pvrig, Ptgs2, Fam174b, S100a6, Rigi, Sox5, Ifi27l2a, Serpinb9b, Il18rap, Rab27b, Itpripl2, Ca2, Tulp4, Ntrk3,
Cnbd2, H2aj, Mageh1, Lrrk1, Sgk1, Xkr6, HIST1H2AP, Lgals3bp, Trbv13-1, Socs1, Mx1, Notch2, Myo16, Gm28438, Slc37a2, H2ac6, Ifi44, Gbp10, Rasd2, Ppargc1a, Gm15470, 3830403N18Rik, Lrig3, Klrb1c, Spred2,
St6galnac1, Gm5859, Gm15603, Klra5, Il6, Cd68, Tmc6, Klre1, Sphk1, Anxa1, Vcam1, Scart1, Serpine2, Dlg5, Ccr5, Trio, Cygb, Mgat4a, Me3, Flt3, H4c18, Klra1, Sdc3, Gbp6, H4c6,
Bmp1, Gm19131, Ctss, Klrd1, Klra10, Mov10, Slfn8, Rbpms, Arsb, Fasl, Ifitm10, Zfp939, Pgap2, Pogk, RP23-313J14.7, Cnrip1, Sh2d1b2, Nabp1, Lama5, Gm8121, Trav7n-5, Clnk, Nfkbid, Furin, Erdr1x,
Itgax, Trav7d-5, Ppp1r3b, Shisa4, St6galnac2, H3c14, Gm15989, Oasl2, Il17a, Trbv14, Rps27a-ps2, Hoxc9, Clec7a, Itga1, Gpr15, Ikzf2, Trav12-3, Dnah7a, Fgl2, Trbc2, Gpx7, Marveld2, Cox17, Trim5, Ccl22,
Trim30b, Ptpn18, Zbp1, Ctsz, Cep85, Hdgfl3, Ly6k, Fbln1, St3gal2, Ccr2, Gm12712, Cacna1d, Atp6-ps, Serpinb9, Mex3a, Klra6, Adnp, Prss12, Nos2, Ankrd33b, Klra13-ps, Lif, Cd14, Nrcam, Parp14,
Prkd3, Oas1a, Cp, Rab4a, Tuba8, Gm9755, Gas7, Kctd12, Txk, Gm4952, Trim36, Zc3h12a, Klrc1, Rnf43, Dsg2, Radx, Lpp, Tle3, Gvin3, Mxra7, Miga1, Edaradd, Csf3r, Ddx60, S100a4,
Tjp1, Sh3pxd2a, Gm37515, Magi1, Gm11956, Ifit1, Kpna2rt, Parp12, Snhg16, Usp18, Trim30a, Naip5, Wdfy1, Klra7, Gm19345, BC035044, Rpl39l, Kcnj8, Sh2b3, Etnk1, Agrn, Ly6c2, Ttc39c, Samd3, Runx2,
Sh3bgrl3, Anxa3, Gda, Il18r1, Aoah, Gemin4, Nnt, Ccr6, Klrc2, Cd70, Dapl1, Slc18b1, Abcb1a, Ly6e, Il22, Gm11735, Ncr1, Trim12c, Yes1, Myo1e, Lfng, Capn5, Ifi206, Chd9, S1pr3,
Znfx1, Csprs, Camk2b, Cd80, Nfkbie, Slc35g1, Clec4n, Gcnt2, Cd244a, Mgat5, Prrt1, Gm15823, 2510009E07Rik, Trim6, Scand1, Pkd1l1, Rap2a, Tgm2, Plcd3, Lrrc4c, Gm10780, Igkv4-57, Col1a2, Gm16464, Grm6

Down-regulated or lower (250):
2700099C18Rik, 9330151L19Rik, Aacs, Abcb8, Abtb1, Acsl3, Acss2, Adcy5, AI464131, Akr1c18, Alcam, Aldh1l2, Amz2, Ankrd55, Arl11, Atf5, Atg9b, BC017643, Bend5, Bmf, Brd1, Bricd5, Ca14, Capn11, Cars1,
Caskin2, Ccng2, Cd27, Cd28, Cd69, Chit1, Cirbp, Clybl, Cma1, Cpne1, Cpne8, Crybg2, Ctdsp2, Cth, Cxcr4, Cyb5r1, Cyp2s1, Cyp51, Dhcr24, Dhcr7, Dhrs1, Dusp1, Enam, Entpd4, Entpd4b,
Epcam, Ephb2, Eps8l1, Evl, Exoc7, Fads1, Fads2, Fads6, Fam228a, Flywch1, Fmo1, Fndc3a, Galnt9, Ggt7, Gm10110, Gm10145, Gm10232, Gm10259, Gm11231, Gm11847, Gm13136, Gm15280, Gm16298, Gm16867, Gm17060,
Gm20537, GM20721, Gm21985, Gm28035, Gm29094, Gm29668, Gm45208, Gm4804, Gm5857, Gm5931, Gm6061, Gm6344, Gm6368, Gm6525, Gm6946, Gm7324, Gm7572, Gm8226, Gm8494, Gm8623, Gm8741, GM9864, Gm9923, Grin1, Gstt2,
Gstt3, Gucy1a1, Gucy2e, H1f8, H4c17, Hba-a2, Hdac5, Helb, Hikeshi, Hip1r, Hmgcr, Hmgcs1, Ide, Idh1, Idi1, Igf2bp3, Ing3, Insig1, Ip6k2, Ipcef1, Itga7, Jup, Kif5a, Klf2, Klf6,
Lamc2, Lpcat3, Lpin3, Lss, Madd, Map1lc3b, Mat2b, Matk, Mettl23, Mfrp, Mid1-ps1, Mpp2, Mrpl27, Msmo1, mt-Nd3, Mt1, Mt2, Mvd, Mxd4, Mxi1, Nav1, Ngly1, Niban1, Nme7, Noct,
Nrn1, Nrp1, Nsdhl, Nupr1, Oit3, Pagr1b, Pck2, Pcyt2, Ggt1, Phpt1, Pin4-ps, Pipox, Pkp2, Ccn3, Pmvk, Polr3k, Pparg, Ppp1r1a, Ppp1r1b, Prxl2a, Psph, Ptpn13, Ptpn5, Pts, Pwwp4a,
Rab3gap1, Rdh11, Reep1, Rgs11, Riox2, RP23-179K7.3, Rpl12-ps1, Rpl22l1, Rpl7-ps8, Rpl9-ps6, Rps2-ps13, Rps3a2, Sars1, Scarb1, Scd1, Scd2, Sgip1, Sh3bp4, Shmt2, Slc13a3, Slc2a3, Slc35d3, Slc38a6, Slc3a2, Slc43a3,
Slc6a9, Slc7a3, Snrnp25, Snx9, Soat2, Acat2, Sqle, Srd5a1, Srpk1, Stc1, Stk39, Supt4a, Synj2, Taf15, Me1, Ten1, Timp2, Timp3, Tmem154, Tmem254, Tmem97, Tppp, Trav12-2, Trav12d-2, Trav12n-2, Trav14-1,
Trav15d-2-dv6d-2, Trav15n-2, Trav6n-6, Trav8d-1, Trav9-2, Trav9n-4, Trbv29, Trib2, Trib3, Tsc22d3, Tspan2, Tspan32, Ttc33, Tubb2a, Tubb2b, Uchl1, Urm1, Usp28, Vcl, Vldlr, Wdr45, Wfikkn1, Xlr3a, Xlr4c
